# CPC006 HEPG2 6H-menadione-10.0

Organism: Homo sapiens
Source: Enrichr library LINCS L1000 Chem Pert
Set type: genes differentially expressed after treatment with a drug or compound
Resource: https://clue.io/

Up-regulated or higher (106):
ACAA2, ACSBG1, ACTG1, ADAMTS7, AKAP8L, AKR1B1, ALDOB, AOX1, APBA1, APMAP, APOE, ARHGAP19, ARHGAP33, ARHGAP35, ARIH1, ARL4C, ASAP2, ATP11A, ATP2B1, ATP5MJ, ATP6V0E1, BATF, BCLAF1, BLTP1, BMP10,
BNC2, C11orf71, C1orf35, CA4, CACNG4, CACNG5, CALM3, CALU, CALY, CAPN10, CARMIL1, CCDC59, CDC14B, CDC40, CEP72, CEP85, CHD8, CHKB, CLDN15, CYLD, CYP51A1, DICER1, DKK3, DMWD, DNAI2,
EDEM1, EN1, ENPP1, EPHX2, EPOR, FBXL12, FGF5, FKBP1A, FRMPD1, GABRB3, GTF2E2, HDAC6, HEBP1, HLA-DRA, HLF, HLTF, HNF4G, HNRNPAB, HOMER2, HSP90B1, HSPH1, IGHM, JPT2, KIF5C, KRIT1,
LAP3, LDB3, LMO4, LOXL3, LRTM1, MARS1, MELK, NABP1, NPHP4, NUDT21, P4HTM, PIGV, PODNL1, PRCP, PRELP, PTK2B, RAC2, REEP5, RHOV, SH3BP5, SLC14A2, SLC5A6, SMNDC1, SYNGR3, TBC1D1,
TM4SF1, TMEM230, UBQLN2, UTP14A, ZNF148, ZNF329

Down-regulated or lower (33):
- DPM3 (dolichyl-phosphate mannosyltransferase subunit 3, regulatory)
- ESYT1 (extended synaptotagmin 1)
- GP2 (glycoprotein 2)
- ETAA1 (ETAA1 activator of ATR kinase)
- CAPNS1 (calpain small subunit 1)
- DUSP1 (dual specificity phosphatase 1)
- FGA (fibrinogen alpha chain)
- HHEX (hematopoietically expressed homeobox)
- DDX19A (DEAD-box helicase 19A)
- ZNF821 (zinc finger protein 821)
- ABCC6 (ATP binding cassette subfamily C member 6)
- GPER1 (G protein-coupled estrogen receptor 1)
- ISL1 (ISL LIM homeobox 1)
- DPYD (dihydropyrimidine dehydrogenase)
- H3C11 (H3 clustered histone 11)
- BAHD1 (bromo adjacent homology domain containing 1)
- ADGRB1 (adhesion G protein-coupled receptor B1)
- ZNF10 (zinc finger protein 10)
- STX1A (syntaxin 1A)
- DDX27 (DEAD-box helicase 27)
- NR3C2 (nuclear receptor subfamily 3 group C member 2)
- ABCC8 (ATP binding cassette subfamily C member 8)
- AQP1 (aquaporin 1 (Colton blood group))
- OXA1L (OXA1L mitochondrial inner membrane insertase)
- CDK10 (cyclin dependent kinase 10)
- DHRS2 (dehydrogenase/reductase 2)
- ADCY2 (adenylate cyclase 2)
- TLE1 (TLE family member 1, transcriptional corepressor)
- ATP9A (ATPase phospholipid transporting 9A)
- GAP43 (growth associated protein 43)
- PRAF2 (PRA1 domain family member 2)
- ELSPBP1 (epididymal sperm binding protein 1)
- EID1 (EP300 interacting inhibitor of differentiation 1)
